Organism: Homo sapiens
Source: Enrichr library LINCS L1000 Chem Pert
Set type: genes differentially expressed after treatment with a drug or compound
Resource: https://clue.io/

Up-regulated or higher (32):
- KCTD14 (potassium channel tetramerization domain containing 14)
- RBCK1 (RANBP2-type and C3HC4-type zinc finger containing 1)
- INTS9 (integrator complex subunit 9)
- APBB1 (amyloid beta precursor protein binding family B member 1)
- ORC1 (origin recognition complex subunit 1)
- PPP6R1 (protein phosphatase 6 regulatory subunit 1)
- HAVCR1 (hepatitis A virus cellular receptor 1)
- DEFB1 (defensin beta 1)
- RGS2 (regulator of G protein signaling 2)
- NPAS1 (neuronal PAS domain protein 1)
- IDH3A (isocitrate dehydrogenase (NAD(+)) 3 catalytic subunit alpha)
- PGAM1 (phosphoglycerate mutase 1)
- L1CAM (L1 cell adhesion molecule)
- P2RY14 (purinergic receptor P2Y14)
- PIN1P1 (peptidylprolyl cis/trans isomerase, NIMA-interacting 1 pseudogene 1)
- ITGBL1 (integrin subunit beta like 1)
- RPS6KB1 (ribosomal protein S6 kinase B1)
- CAPRIN1 (cell cycle associated protein 1)
- NCK1 (NCK adaptor protein 1)
- GNAT1 (G protein subunit alpha transducin 1)
- SRCAP (Snf2 related CREBBP activator protein)
- AHR (aryl hydrocarbon receptor)
- PCMT1 (protein-L-isoaspartate (D-aspartate) O-methyltransferase)
- NPR2 (natriuretic peptide receptor 2)
- POU3F2 (POU class 3 homeobox 2)
- KIRREL1 (kirre like nephrin family adhesion molecule 1)
- CLN8 (CLN8 transmembrane ER and ERGIC protein)
- MVB12B (multivesicular body subunit 12B)
- P2RY2 (purinergic receptor P2Y2)
- PPP2R5B (protein phosphatase 2 regulatory subunit B'beta)
- DTNA (dystrobrevin alpha)
- COMMD8 (COMM domain containing 8)

Down-regulated or lower (36):
- ANKRD36BP2 (ankyrin repeat domain 36B pseudogene 2)
- ANO2 (anoctamin 2)
- AP3S2 (adaptor related protein complex 3 subunit sigma 2)
- APMAP (adipocyte plasma membrane associated protein)
- APOC4 (apolipoprotein C4)
- APOD (apolipoprotein D)
- ASGR2 (asialoglycoprotein receptor 2)
- ASH1L (ASH1 like histone lysine methyltransferase)
- ATP2B2 (ATPase plasma membrane Ca2+ transporting 2)
- ATXN7L1 (ataxin 7 like 1)
- BAMBI (BMP and activin membrane bound inhibitor)
- BLK (BLK proto-oncogene, Src family tyrosine kinase)
- BOLA1 (bolA family member 1)
- BRCA2 (BRCA2 DNA repair associated)
- CD209 (CD209 molecule)
- CDC14B (cell division cycle 14B)
- FLAD1 (flavin adenine dinucleotide synthetase 1)
- GAR1 (GAR1 ribonucleoprotein)
- GRN (granulin precursor)
- HADHB (hydroxyacyl-CoA dehydrogenase trifunctional multienzyme complex subunit beta)
- HLA-DRA (major histocompatibility complex, class II, DR alpha)
- IFT81 (intraflagellar transport 81)
- LSR (lipolysis stimulated lipoprotein receptor)
- MNAT1 (MNAT1 component of CDK activating kinase)
- NALF2 (NALCN channel auxiliary factor 2)
- NRF1 (nuclear respiratory factor 1)
- PGRMC1 (progesterone receptor membrane component 1)
- RAB27A (RAB27A, member RAS oncogene family)
- RAB31 (RAB31, member RAS oncogene family)
- TIMELESS (timeless circadian regulator)
- TM9SF3 (transmembrane 9 superfamily member 3)
- ZNF783 (zinc finger protein 783)
- ZNF79 (zinc finger protein 79)
- ZNHIT2 (zinc finger HIT-type containing 2)
- ZNHIT6 (zinc finger HIT-type containing 6)
- ZSCAN16 (zinc finger and SCAN domain containing 16)

Set: CPC007 MCF7 24H-ncgc00183452-01-10.0
